Gene list: BRD-A12083771_-666_MCF7_6.0_h_10.0_um
Species: Homo sapiens
Database: Harmonizome dataset LINCS L1000 CMAP Signatures of Differentially Expressed Genes for Small Molecules
Set type: small molecule perturbation
Association: gene-small molecule associations by differential expression of gene following small molecule perturbation
Measurement: gene expression by L1000 assay

Increased expression (18):
- CXCR4 (C-X-C motif chemokine receptor 4)
- JUP (junction plakoglobin)
- SCG5 (secretogranin V)
- TRIB2 (tribbles pseudokinase 2)
- EREG (epiregulin)
- CXCL10 (C-X-C motif chemokine ligand 10)
- PHLDA2 (pleckstrin homology like domain family A member 2)
- VEGFA (vascular endothelial growth factor A)
- 1060P11.3
- CA2 (carbonic anhydrase 2)
- RGS5 (regulator of G protein signaling 5)
- TMEM158 (transmembrane protein 158)
- APBB2 (amyloid beta precursor protein binding family B member 2)
- ADGRF5 (adhesion G protein-coupled receptor F5)
- LYN (LYN proto-oncogene, Src family tyrosine kinase)
- NEFL (neurofilament light chain)
- HSPA6 (heat shock protein family A (Hsp70) member 6)
- SERPINA1 (serpin family A member 1)

Decreased expression (9):
RHOBTB3, CASP7, MSX1, CRK, FOLR1, MID1, RAPGEF2, S100A10, PLTP
